Organism: Homo sapiens
Source: Enrichr library LINCS L1000 Chem Pert
Set type: genes differentially expressed after treatment with a drug or compound
Resource: https://clue.io/

Up-regulated or higher (98):
EI24, P4HTM, GPALPP1, BAHCC1, DBI, PRNP, KRT19P2, GLS, AMPH, LOXL1, COL4A6, AKR1B1, TAF1A, FGA, TCOF1, CCND2, PPID, MTMR1, PGGT1B, RTN3, ALG12, LMO4, RBMS1, RAD50, FAM13B,
HDC, TRIO, DAP, MAP3K7, GRB10, NEUROG3, HTR3A, GNAI3, FOXC2, WASHC3, CWH43, ATP5PO, NPTX1, PPP1CA, WNT7A, DDB2, PKLR, TCF12, HUNK, ZFAND5, KCND3, BCL7C, EDA2R, DEFB126, FBXO24,
PLSCR3, PCGF3, NPRL3, GUF1, ARHGAP32, KBTBD11, NR4A3, IFT122, PTPN13, ABCD2, DTNB, ATP2B1, HIC2, MBNL1, IQCH, TAX1BP1, IRS4, IGHM, CA6, PTPRJ, P4HA2, NEU2, ICOS, DNAJA4, LSM14A,
LOC100499177, ATP5F1D, NR0B1, NPHS1, NPTN, PDE4DIP, ADAMTS8, MARS1, INO80B, MLNR, UBE2C, MOCS2, OSBPL7, TDRD3, CYP2A7P1, ZKSCAN5, UBQLN2, DDX4, ODR4, APOE, DNAJC24, ABCA1, WSB2

Down-regulated or lower (131):
- GMIP (GEM interacting protein)
- PSME2 (proteasome activator subunit 2)
- PGM1 (phosphoglucomutase 1)
- HMGCR (3-hydroxy-3-methylglutaryl-CoA reductase)
- CCL5 (C-C motif chemokine ligand 5)
- ASB1 (ankyrin repeat and SOCS box containing 1)
- FRAT2 (FRAT regulator of Wnt signaling pathway 2)
- ESRRA (estrogen related receptor alpha)
- C22orf31 (chromosome 22 open reading frame 31)
- FOXO1 (forkhead box O1)
- FUT2 (fucosyltransferase 2 (H blood group))
- CNNM3 (cyclin and CBS domain divalent metal cation transport mediator 3)
- EMC9 (ER membrane protein complex subunit 9)
- OXSM (3-oxoacyl-ACP synthase, mitochondrial)
- COPZ2 (coat protein complex I subunit zeta 2)
- CELF1 (CUGBP Elav-like family member 1)
- CNOT3 (CCR4-NOT transcription complex subunit 3)
- ARNT (aryl hydrocarbon receptor nuclear translocator)
- H2AZ2 (H2A.Z variant histone 2)
- PPIG (peptidylprolyl isomerase G)
- BID (BH3 interacting domain death agonist)
- ADAM3A (ADAM metallopeptidase domain 3A (pseudogene))
- PAFAH1B3 (platelet activating factor acetylhydrolase 1b catalytic subunit 3)
- CHST7 (carbohydrate sulfotransferase 7)
- HHEX (hematopoietically expressed homeobox)
- AQP1 (aquaporin 1 (Colton blood group))
- PROS1 (protein S)
- BABAM2 (BRISC and BRCA1 A complex member 2)
- STAT5B (signal transducer and activator of transcription 5B)
- PIK3C2B (phosphatidylinositol-4-phosphate 3-kinase catalytic subunit type 2 beta)
- ANKRD27 (ankyrin repeat domain 27)
- AKR1C1 (aldo-keto reductase family 1 member C1)
- ZNF148 (zinc finger protein 148)
- DEGS1 (delta 4-desaturase, sphingolipid 1)
- LSR (lipolysis stimulated lipoprotein receptor)
- INSIG1 (insulin induced gene 1)
- GUK1 (guanylate kinase 1)
- CALD1 (caldesmon 1)
- ARNT2 (aryl hydrocarbon receptor nuclear translocator 2)
- GABRA4 (gamma-aminobutyric acid type A receptor subunit alpha4)
- DRAP1 (DR1 associated protein 1)
- AKT1 (AKT serine/threonine kinase 1)
- DIAPH2-AS1 (DIAPH2 antisense RNA 1)
- CPNE6 (copine 6)
- FIS1 (fission, mitochondrial 1)
- DPYD (dihydropyrimidine dehydrogenase)
- HROB (homologous recombination factor with OB-fold)
- CDH18 (cadherin 18)
- FUBP1 (far upstream element binding protein 1)
- RPL13A (ribosomal protein L13a)
- ADM (adrenomedullin)
- ADAMTS9 (ADAM metallopeptidase with thrombospondin type 1 motif 9)
- GABPB1 (GA binding protein transcription factor subunit beta 1)
- ATP6V1D (ATPase H+ transporting V1 subunit D)
- BCAT2 (branched chain amino acid transaminase 2)
- TPI1 (triosephosphate isomerase 1)
- FRAT1 (FRAT regulator of Wnt signaling pathway 1)
- ZSCAN2 (zinc finger and SCAN domain containing 2)
- ATP6V0A4 (ATPase H+ transporting V0 subunit a4)
- AMH (anti-Mullerian hormone)
- ACSL5 (acyl-CoA synthetase long chain family member 5)
- ASXL1 (ASXL transcriptional regulator 1)
- NGRN (neugrin, neurite outgrowth associated)
- FMO6P (flavin containing dimethylaniline monoxygenase 6, pseudogene)
- GUCY1A2 (guanylate cyclase 1 soluble subunit alpha 2)
- ARMH3 (armadillo like helical domain containing 3)
- COL1A1 (collagen type I alpha 1 chain)
- FN1 (fibronectin 1)
- CA1 (carbonic anhydrase 1)
- DUSP3 (dual specificity phosphatase 3)
- DAXX (death domain associated protein)
- IL1R1 (interleukin 1 receptor type 1)
- HACD3 (3-hydroxyacyl-CoA dehydratase 3)
- GPRASP3 (G protein-coupled receptor associated sorting protein family member 3)
- HFE (homeostatic iron regulator)
- RFX5 (regulatory factor X5)
- CALM3 (calmodulin 3)
- CIAO3 (cytosolic iron-sulfur assembly component 3)
- ASCC3 (activating signal cointegrator 1 complex subunit 3)
- GFI1B (growth factor independent 1B transcriptional repressor)
- BIRC2 (baculoviral IAP repeat containing 2)
- DBN1 (drebrin 1)
- CD47 (CD47 molecule)
- C2CD2 (C2 calcium dependent domain containing 2)
- FMO2 (flavin containing dimethylaniline monoxygenase 2)
- ALMS1 (ALMS1 centrosome and basal body associated protein)
- B4GALT3 (beta-1,4-galactosyltransferase 3)
- CNOT8 (CCR4-NOT transcription complex subunit 8)
- ZNF862 (zinc finger protein 862)
- HMBS (hydroxymethylbilane synthase)
- CADM4 (cell adhesion molecule 4)
- FGF18 (fibroblast growth factor 18)
- ACTB (actin beta)
- SKP1 (S-phase kinase associated protein 1)
- CCNF (cyclin F)
- HNRNPH2 (heterogeneous nuclear ribonucleoprotein H2)
- GORASP2 (golgi reassembly stacking protein 2)
- PSMC6 (proteasome 26S subunit, ATPase 6)
- IL1B (interleukin 1 beta)
- GABPB1-IT1 (GABPB1 intronic transcript)
- CDK10 (cyclin dependent kinase 10)
- EPHB2 (EPH receptor B2)
- ARF4 (ARF GTPase 4)
- FKBP4 (FKBP prolyl isomerase 4)
- ATN1 (atrophin 1)
- TGFBR2 (transforming growth factor beta receptor 2)
- ALAD (aminolevulinate dehydratase)
- APOC2 (apolipoprotein C2)
- CLDN9 (claudin 9)
- CHIC2 (cysteine rich hydrophobic domain 2)
- DHRS2 (dehydrogenase/reductase 2)
- KEAP1 (kelch like ECH associated protein 1)
- ARHGDIB (Rho GDP dissociation inhibitor beta)
- FOXG1 (forkhead box G1)
- EMP1 (epithelial membrane protein 1)
- CCNK (cyclin K)
- UGGT1 (UDP-glucose glycoprotein glucosyltransferase 1)
- ADAM5 (ADAM metallopeptidase domain 5 (pseudogene))
- BTN3A1 (butyrophilin subfamily 3 member A1)
- DHRS7B (dehydrogenase/reductase 7B)
- EXT2 (exostosin glycosyltransferase 2)
- APEH (acylaminoacyl-peptide hydrolase)
- MAPKAPK5 (MAPK activated protein kinase 5)
- IARS2 (isoleucyl-tRNA synthetase 2, mitochondrial)
- CDKN2D (cyclin dependent kinase inhibitor 2D)
- SOCS2 (suppressor of cytokine signaling 2)
- SCAND1 (SCAN domain containing 1)
- COASY (Coenzyme A synthase)
- CYP2D6 (cytochrome P450 family 2 subfamily D member 6 (gene/pseudogene))
- IL17RC (interleukin 17 receptor C)
- CHRNG (cholinergic receptor nicotinic gamma subunit)

Gene list: CPC013 A549 24H-BRD-U82589721-10.0
